Gene list: alexidine-4721
Species: Homo sapiens
Database: Harmonizome dataset CMAP Signatures of Differentially Expressed Genes for Small Molecules
Set type: small molecule perturbation
Association: gene-small molecule associations by differential expression of gene following small molecule perturbation
Measurement: gene expression by microarray

Increased expression (99):
- A2M (alpha-2-macroglobulin)
- ALCAM (activated leukocyte cell adhesion molecule)
- APOLD1 (apolipoprotein L domain containing 1)
- AREG (amphiregulin)
- ARTN (artemin)
- ATF3 (activating transcription factor 3)
- B3GALT2 (beta-1,3-galactosyltransferase 2)
- BHLHE40 (basic helix-loop-helix family member e40)
- BIRC3 (baculoviral IAP repeat containing 3)
- BMERB1 (bMERB domain containing 1)
- CASP4 (caspase 4)
- CCNG2 (cyclin G2)
- CD55 (CD55 molecule (Cromer blood group))
- CEMIP (cell migration inducing hyaluronidase 1)
- CHAC1 (ChaC glutathione specific gamma-glutamylcyclotransferase 1)
- CLDN1 (claudin 1)
- CLTA (clathrin light chain A)
- COL10A1 (collagen type X alpha 1 chain)
- CYP2C9 (cytochrome P450 family 2 subfamily C member 9)
- DCLK2 (doublecortin like kinase 2)
- DDIT3 (DNA damage inducible transcript 3)
- DDIT4 (DNA damage inducible transcript 4)
- DGCR5 (DiGeorge syndrome critical region gene 5)
- DUSP4 (dual specificity phosphatase 4)
- EDN3 (endothelin 3)
- EN2 (engrailed homeobox 2)
- ENTREP1 (endosomal transmembrane epsin interactor 1)
- FGFR2 (fibroblast growth factor receptor 2)
- GADD45A (growth arrest and DNA damage inducible alpha)
- GNRH1 (gonadotropin releasing hormone 1)
- GRB10 (growth factor receptor bound protein 10)
- GSTA1 (glutathione S-transferase alpha 1)
- HBEGF (heparin binding EGF like growth factor)
- HGD (homogentisate 1,2-dioxygenase)
- HMGCS1 (3-hydroxy-3-methylglutaryl-CoA synthase 1)
- HNRNPH1 (heterogeneous nuclear ribonucleoprotein H1)
- HPGD (15-hydroxyprostaglandin dehydrogenase)
- HSD3B1 (hydroxy-delta-5-steroid dehydrogenase, 3 beta- and steroid delta-isomerase 1)
- HYAL4 (hyaluronidase 4)
- IGKV3-20 (immunoglobulin kappa variable 3-20)
- IL21R (interleukin 21 receptor)
- INHBE (inhibin subunit beta E)
- INSIG1 (insulin induced gene 1)
- IRS2 (insulin receptor substrate 2)
- ISG20 (interferon stimulated exonuclease gene 20)
- KLF2 (KLF transcription factor 2)
- KLF6 (KLF transcription factor 6)
- KLF9 (KLF transcription factor 9)
- KLHL24 (kelch like family member 24)
- LAMA4 (laminin subunit alpha 4)
- LAMC2 (laminin subunit gamma 2)
- LIF (LIF interleukin 6 family cytokine)
- LPIN1 (lipin 1)
- MAFF (MAF bZIP transcription factor F)
- MED25 (mediator complex subunit 25)
- MT1E (metallothionein 1E)
- MT1F (metallothionein 1F)
- MT1G (metallothionein 1G)
- MT1H (metallothionein 1H)
- MT1HL1 (metallothionein 1H like 1)
- MT1X (metallothionein 1X)
- MT2A (metallothionein 2A)
- MUC6 (mucin 6, oligomeric mucus/gel-forming (gene/pseudogene))
- MYH7 (myosin heavy chain 7)
- NAV2 (neuron navigator 2)
- NCLN (nicalin)
- NCOR2 (nuclear receptor corepressor 2)
- NFIL3 (nuclear factor, interleukin 3 regulated)
- NRL (neural retina leucine zipper)
- NRP1 (neuropilin 1)
- NUPR1 (nuclear protein 1, transcriptional regulator)
- OTC (ornithine transcarbamylase)
- P2RX1 (purinergic receptor P2X 1)
- PDE4B (phosphodiesterase 4B)
- PHLDA1 (pleckstrin homology like domain family A member 1)
- PMAIP1 (phorbol-12-myristate-13-acetate-induced protein 1)
- PPP1R15A (protein phosphatase 1 regulatory subunit 15A)
- PRDM2 (PR/SET domain 2)
- RPL10L (ribosomal protein L10 like)
- RPS4Y1 (ribosomal protein S4 Y-linked 1)
- SAT1 (spermidine/spermine N1-acetyltransferase 1)
- SCUBE3 (signal peptide, CUB domain and EGF like domain containing 3)
- SGCB (sarcoglycan beta)
- SLC16A4 (solute carrier family 16 member 4)
- SLC22A7 (solute carrier family 22 member 7)
- SLC30A1 (solute carrier family 30 member 1)
- SLC6A9 (solute carrier family 6 member 9)
- SLC7A11 (solute carrier family 7 member 11)
- SLCO4C1 (solute carrier organic anion transporter family member 4C1)
- SOX9 (SRY-box transcription factor 9)
- SRD5A3 (steroid 5 alpha-reductase 3)
- SRPX2 (sushi repeat containing protein X-linked 2)
- TNFRSF11B (TNF receptor superfamily member 11b)
- TRIM14 (tripartite motif containing 14)
- TSC22D3 (TSC22 domain family member 3)
- TSSK2 (testis specific serine kinase 2)
- VEGFA (vascular endothelial growth factor A)
- VLDLR (very low density lipoprotein receptor)
- ZNF280A (zinc finger protein 280A)

Decreased expression (99):
SLC68A1, TRAF5, RAD54L2, CENPC, CLSPN, GCNT1, GRWD1, SH2B3, CYBC1, EGLN3, OAS3, RWDD2A, LYPLA2P1, GRK3, DOLK, PRKCD, LZTR1, IMPDH1, BPGM, TYW2, CHST12, POLQ, SUV39H1, ZNF692, IL17RA,
RNF121, HOXC13, ZMYM3, INTS9, PTCD1, MCMBP, CCNE1, HSPA2, CLCN5, MSX1, SUOX, ADCY6, PDZRN3, EOGT, SUV39H2, MATCAP2, SCAP, SALL2, ZNF446, TRPV1, CHMP6, FHOD1, PLA2G15, ITGA3, SPATA2L,
HOXC11, MGAT1, PPP4R3B, SS18L1, GHR, ZNF254, LOC730101, THOP1, EFNA4, CDKN2C, ERCC6L, B3GNT1, ZNF778, SNIP1, POLH, BRINP3, ACTR8, TPST2, LYRM9, PLEKHM2, TRAPPC13, PRMT7, PYCR3, PRR15L, MAN2C1,
PTPRU, ZNF586, TMEM115, PLCB3, PITX2, ENTPD7, LRP3, FASTKD5, MINDY1, SETD6, BCL11B, SPTLC3, CNNM1, POMGNT1, DHX57, TPST1, NACC2, WDR19, TGFBRAP1, VASH2, CWC25, ERN2, CERK, LYPD1
